BRD-K65367823
Homo sapiens, Harmonizome dataset LINCS L1000 CMAP Chemical Perturbation Consensus Signatures

Set type: small molecule perturbation
Association: gene-small molecule associations by differential expression of gene following small molecule perturbation
Measurement: gene expression by L1000 assay

Increased expression (11):
XIC, CLCF1, TIMELESS, PCDH7, ALDOA, CBL, PIEZO1, STAT5B, CADM3-AS1, ERBB2, ADAM5

Decreased expression (17):
RPS4Y1 TTTY15 GABRA5 HOXA2 TP53BP1 PPIEL PLA2G4A GABRB3 USP9Y TCP10L GRN SPACA1 DNAJB6 COL4A6 PSMD4 EIF1AY ZNF154
